CPC006 COV644 6H-BRD-K00317371-10.0
Homo sapiens, Enrichr library LINCS L1000 Chem Pert

Set type: genes differentially expressed after treatment with a drug or compound
Resource: https://clue.io/

Up-regulated or higher (108):
ABR, ADCK2, AHNAK, AK2, AKAP9, ALG8, AP2S1, APOA1, APOE, ARHGAP19, ARHGAP22, ARHGAP33, ATAD2, ATG9A, ATP2A3, ATP2B2, ATP2B3, ATP6V0A1, AURKA, CARMIL1, CD24, CDC40, CLCNKB, CMAS, CNOT8,
CREB3L1, CTBP2, DECR2, DMWD, DPT, DPY19L2P2, DTNA, DUSP11, EHMT1, ERG, FGFR4, FKBP1A, GAR1, GNL3L, GPR22, H2BC8, HACL2, HAVCR1, HSPA13, HUNK, HUS1, IFI44L, IGF2BP2, IGF2R, IGFBP6,
IL27RA, IMPG1, ITCH, ITGB5, KBTBD11, KCND3, KCNK7, KHSRP, KNG1, KNOP1, KRT19P2, LAMP2, LIMCH1, LOC220594, LONP2, LOX, LOXL2, NEU2, NOS3, NPAS2, NPHS1, NPHS2, NPM1, NR0B1, NR0B2,
NR2E3, NR3C1, NRG1, NRP1, NRXN2, NSDHL, PAX8, PDHX, PKIG, PLPBP, PODNL1, POLR2B, POU4F2, PPFIBP2, PPIA, PRPF18, PRR14, PTMA, PTPN21, PTPRC, PVALB, PVR, RAB2A, RGS9, RHOV,
SH3BP5, STAMBP, TGM2, TNFAIP8, TOB2, UBAP2L, UBE2C, UBQLN2

Down-regulated or lower (100):
ABCC6, ACAP1, ACO2, ADA, ADRB3, AGXT, AICDA, AMELX, ANKRD10, ANKRD12, AOPEP, AP3S2, APPBP2, ARL3, ARPP19, ASGR2, ATF4, ATP6V0E2, ATXN7L1, BABAM1, BCAT1, BCAT2, BEND5, BNC2, BTF3,
CACNB1, CASP2, CBFB, CCDC33, CD6, CDADC1, CDC25B, CHCHD7, CISD1, CLXN, CNTLN, COL5A1, COL6A1, CSNK1A1, CXCL13, CXCR3, CYP2D6, DAXX, DDX10, DEFB1, DENR, DHDDS, DHRS2, EHD1, EIF1AX,
ESRP2, ESRRA, FAM184A, FBXW7, FOXJ3, GABRA4, GAPDH, GFPT1, GGCX, GHITM, GMDS, GNAQ, GNL2, GOLGB1, GRIN1, H2BC8, HEG1, HNRNPH2, HOXB8, IKBKE, KAT6A, KLHL21, L1CAM, L1TD1, LIPA,
LPAR2, METRN, MRPS2, MYCBP, NOP14-AS1, NOSIP, NPC1, NPRL2, NUP62, OXA1L, PPAT, PRB1, PRKAR1B, PRKCQ, PYCR1, QTMAN, RAI14, RNH1, SFRP1, STK10, TOR4A, ZNF586, ZNF862, ZSCAN12, ZSCAN16
